Organism: Rattus norvegicus
Source: Enrichr library TG GATES 2020
Set type: genes differentially expressed in rat or human cells and tissues after a compound
Resource: https://toxico.nibiohn.go.jp/english/

Genes (42):
Acly, Akap8l, Aldh1a1, Arrdc3, Asns, Brcc3-ps7, Ccng2, Chac1, Cyp1a1, Cyp3a9, Cyp4a3, Dguok, Ephx2, Etv3, Gbgt1, Gcnt2, Gsta3, Id4, Igf2bp3, Ildr2, Kank1, LOC501038, Lrp5, Maff, Me3,
Mmp14, Nutf2, Phgdh, Psat1, Rpp38, RT1-CE1, Rt1-ec2, Serpina7, Slc27a5, Slc3a2, Slc7a1, Slfn3, Srxn1, Stac3, Tatdn3, Tsku, Ube2h

Gene set: 9hr mefenamic acid
